Set: psoriasis DOID-8893 mouse GSE27628 sample 820
Species: Mus musculus
Database: Enrichr library Disease Perturbations from GEO
Study: GSE27628
Set type: genes differentially expressed in disease samples or models against controls
Resource: http://www.ncbi.nlm.nih.gov/geo/

Up-regulated or higher (313):
Csf3r, Xdh, Cdhr1, Vegfd, Gsdmc2, AI790276, Rnase2a, BC100530, Cxcr6, Icam1, Ccn1, Tmem252, Serpina3g, Cd14, Ifitm1, Lce3a, Mup7, Hbegf, Psmb9, Il6, Gm3373, Stfa2l1, Otud7a, Clec4d, AU020206,
Tbc1d10c, Robo2, C1qb, A130040M12Rik, Bcl3, Sele, Cd163, Cyp2e1, Clec4e, Cxcl10, Clec4n, Ifi47, Malt1, Mmp8, Ighg, Krt6b, Myo1g, Slpi, Fgl2, Rgs1, Prl2c2, Ptpn22, Irgm1, Gimap8, Reg3g,
Irf4, Il2rg, Ccr7, Cxcl2, Lyve1, Gbp2, Xlr4c, Hpgd, Clca1, Mmp11, Igkv6-23, Pmel, Ankrd2, D530037H12Rik, AW112010, Chil4, Chil3, Irf9, 5830407E08Rik, Fyb1, P2ry10, Gbp8, 1200015M12Rik, Sectm1a, Icos,
Cd209e, H19, B230117O15Rik, Pla1a, Cxcr4, Tslp, Gpr171, Adgrg3, Tnfaip3, Ighg1, Tph1, Tgtp1, Ccl12, Stfa3, Cd300lf, Ccl7, Bcl2l15, S100a9, Nts, Sprr2h, Pdk4, Dmp1, Casp1, C1qa, Has3,
3110080E11Rik, 3930401B19Rik, Ccl27al, Gsdmc4, Mmp12, Tmem71, Iigp1, Sprr2a2, Zmynd15, Egln3, Maff, 4930595D18Rik, Itgb2, Fabp7, Gsdmc, Lpxn, Apold1, Nppb, Pla2g4e, Sprr1b, Nfil3, Slc39a8, Epgn, Emcn, P2ry14,
Reg1, Samsn1, Serpinb1a, GM19865, Stat1, Lce3f, Tnfaip6, Klk6, Cd2, Oas1a, Cblb, Bhlhe40, Krt6a, Klra15, Ccl8, Il1b, Vsig4, Ctla2b, Plek, Socs3, Cxcl16, Ptgs2, 1200016E24RIK, Gzmc, Ltb,
Ccl5, AI504432, Ecscr, Cyp7b1, Cxcl5, Igkv8-30, Cxcl3, D5Ertd798e, Hdc, Sh2d5, Serpinb11, Oasl2, Traf1, Ddx3y, Sting1, AU015263, 9130009I01Rik, Clec7a, Mlana, Ca2, Tyr, Il36a, Pkib, Itgae, 2310076G05Rik,
Arfgef3, Ctla4, D230019N24Rik, Cd6, Ifi211, Adam8, Lama1, Sprr2f, Ptgds, AI467606, D18ERTD232E, Ccl9, Gzmb, Jchain, Klhl6, Pik3r5, Lcn2, Nr4a1, Ear3, Pyy, Cytip, Ccr1, C130057M05Rik, C6, 9530059O14Rik,
Tcaf2, Vcam1, Cxcl1, Gbp7, Irgm2, Apol8, Dusp6, Gbp3, Cxcl13, Defb3, Ccl6, Tyrp1, Selp, Gm12606, 2310058N22Rik, Nox4, Sult5a1, Slfn2, Sprr2i, 5930433N17Rik, Smox, Mmp13, Il1rl1, Ms4a6d, Gm20274,
Dct, Slfnlnc, Saa3, Irf8, Gbp6, Rnf19b, Parp8, Il18r1, Slfn10, Kcne3, Klra22, Ifitm6, Ear12, Rbp1, Tfec, Serpina1a, A130071D04Rik, Stat4, Cd69, Ms4a6b, Ctse, Gpr65, Ccl11, 6030422H21Rik, Coxfa4l2,
Gpr15lg, Fcer1a, Bmal2, Sprr2a1, 5830436I19RIK, Casp4, Csf2rb2, Upp1, H2-Q7, Gbp10, Plac8, Trav9d-3, Il13ra2, Slc28a2, Gimap1, Nlrc5, Havcr2, Il7r, Nfkbiz, Ifi202b, Fos, Ang3, Lilrb4a, Il18rap, Srgn,
Coxfa4l3, GM20265, Fpr2, Cfh, Csrp2, Tlr13, Ccl2, Tlr1, Ms4a4d, Ear2, Entpd3, Gda, Fam167b, Ctla2a, Igtp, E430024C06RIK, C77805, Ca4, Clec4a3, H2-Q6, Mir17hg, Ccl17, Gpr35, Tnc, Igh-VJ558,
Ptger2, Slc11a1, C1qc, Pmaip1, Sprr2j-ps, LOC100038947, Cxcl9, S100a8, Krt16, Gvin1, Ifi204, F7, Fgfbp1

Down-regulated or lower (287):
Krt25 Carns1 Pxmp4 Fzd2 Tmem45b Uts2r Prrx2 Fap Prx Arhgap20 Snap91 Adtrp BB144871 Pdzk1 Lrrc15 Rcn3 Hacd2 3830612M24 Fgf18 Krtap28-13 Ecm2 Ca6 Sbspon Acer1 H2ac19
Coch Cldn23 Tspan6 Tmem35a Frzb Slc27a4 Sgcd Tlcd3b Fzd9 Frem2 Phyhip Emc9 Crym Trabd2b Gk5 Krt26 Fam171b Col5a1 Paqr7 Adh1 1110002E22Rik Itga8 Krt31 Cspg4 Bmp5
Akr1c14 Alad S100b Krtap8-1 Mylk4 Tmem164 Tnmd Krtap16-1 Klhl23 Dhrs7c Ar Armcx1 Sfrp2 Cyp2f2 Krtap4-16 Cnmd Ell3 Krt33b Cers5 Col8a1 Rnd2 Eln Krtap21-1 Pcolce Olfml3
Susd5 Meltf A030014E15Rik Pla2g5 Cdr2 Matn4 Trgv3 Aldh1a7 Mesp2 Rps4l Ces4a Gldc Rflna Reep6 Copz2 Col4a5 Sec14l4 Krtap9-3 Lrrc75b Efhd1 1700010D01Rik Acsm3 Krtap2-4 Cldn8 Krt32
Krt34 Krtap14 Abi3bp Timp3 Pgap4 Actn3 Krtap11-1 Krtap17-1 Krt24 Aldh3b2 Bambi Egfl6 Slc6a19 Krtap7-1 Slc16a7 Hsd3b6 Snorc Ces1d Col2a1 Col9a1 Sspn Tcea3 Krt27 Gstk1 G0s2
Pnpla5 Calhm4 Col4a6 5730409E04Rik Capn9 Krt86 Krt33a Calhm5 Prr9 Secisbp2l Krtap4-7 Gm19935 Crispld1 Far2 Fmod Krt35 Gdf10 Wfdc2 Aadacl2fm1 Tafa5 Krtap19-5 Aadacl4fm5 Lep Col1a2 Cidea
Nnat Acan Pcolce2 Krtap19-9b Krtap4-1 Ecrg4 Krt82 Gm7544 Pkia Corin Wnk4 Lpcat3 Cdkn1c Krtap6-1 Pm20d1 Vit Krtap6-7 Krt71 Col3a1 Marveld2 S100a7l2 Mageh1 Dbp Foxc1 Loxl4
Pth1r Cers4 Chad Krt2 Col1a1 Pvalb Dhcr24 Guca2a Krtap6-2 Wif1 Hsd17b2 Myh3 A2m Tchh Col10a1 Krtap4-6 Krtap13-1 Cilp2 Krtap15-1 Sema3d Ampd1 Muc15 Podxl2 Elovl6 Scn4b
Krt15 Col9a3 Col11a2 Smim48 Hspa2 Lmod3 Krtap6-3 Krt73 Krtap5-2 Gnmt Aox4 Cox7a1 Krtap9-20 Gpc3 Acoxl Acaa1b Lhx2 Fbxo2 Glb1l2 Ugt8a Bhmt Mpz Krt85 Angptl7 Abhd3
Bdh2 Reck Psors1c2 Comp Rassf6 Myh4 2900054C01Rik A030001D16Rik Col8a2 Tgfb3 Bglap2 Tnnt1 Nrep Fhod3 Sncg Ncmap Krtap26-1 Krt75 Krtap6-5 Kazald1 Padi3 Vsig8 Hspb3 Tmprss11e Col27a1
Tmem184a Mybpc2 Krtap22-2 Acox2 Pgam2 Sertad4 Stmn2 Ptprv Smoc1 Shisa2 Gal3st1 Tesc Matn3 Cmbl Cpxm2 Krtap19-3 Myoc Galr2 Casq1 Dkk2 Ucma Krtap1-5 Prelp Serpinf1 Scd3
Lypd2 Col11a1 S100a3 Tlcd2 Pctp Rdh1 Arxes1 Mia Akr1c18 KRTAP16-6 Npr3 Tmem8b
